# CPC006 RMGI 6H-BRD-K53414658-10.0

Organism: Homo sapiens
Source: Enrichr library LINCS L1000 Chem Pert
Set type: genes differentially expressed after treatment with a drug or compound
Resource: https://clue.io/

Up-regulated or higher (98):
GAR1, CRY2, CCKBR, SPACA9, DMWD, DNAH3, GCAT, EFNA4, HESX1, HOXB9, BMP10, RAB11FIP2, DHRS12, EPOR, CCL5, WT1, C5, FOXG1, GRIN1, CPNE3, ZBTB35, B4GALT3, ATP6AP2, ERG28, BLOC1S1,
BIN3-IT1, LRPAP1, ATP2C1, CBLL1, ATP9A, CFAP68, SNCA, ZNF132, HNRNPH2, CPSF1, EBP, FN1, MAGOHB, RMC1, CACNB2, CASP6, CTAG2, ZNF862, CRB1, GDI2, ITGA4, IFI44L, BMAL1, PWP1, ARPP19,
CCHCR1, GGCX, UFM1, FAM135A, HIKESHI, FAM184A, SLC2A6, PLXND1, AOAH, CAPRIN1, BNC2, CRTC3, CD6, EHD2, CLDN18, CGREF1, COQ8A, CNOT8, DENR, ASRGL1, C1orf35, CPN2, LOXL1, CRYGA, FLOT1,
DMPK, RABL6, COPS8, CAPNS1, ELF4, RRN3, EDA, ASS1, HCCS, PPP1R14B, BIN3, FBXO9, ASCL1, CMPK1, TMEM267, ATP5PD, EHMT1, ARMH3, PKP3, TOP2A, COL19A1, WIPI1, ALPG

Down-regulated or lower (75):
CHMP3, CUL9, HEATR1, HLTF, KCNJ12, CCHCR1, OGT, KIAA0319L, NUDT21, ZNF768, ATRX, HAUS7, COL4A3, ADCK2, ARHGAP26, DCAF11, ZNF79, HLF, IGFBP1, ITIH4, ABCA5, NRIP3, ZNHIT6, OLFML2B, RBKS,
DDX18, ZNHIT2, ECPAS, AAGAB, CDK17, ZNF783, NPRL3, NOSIP, HAVCR1, BHMT, FPGS, TMT1A, KHDRBS3, TUBB6, CEP72, LIMCH1, GAPDH, CCNB1, DR1, MAP3K4, PRY, PRKD3, HEBP1, KAT7, RFC5,
ABCA6, OPRM1, HMOX1, NRG1, IL13RA1, ACSF2, TGM2, GMFB, CDKN1B, SH3BP5, GTF3C2, ZCCHC24, TGFBR2, DTNA, ARL6IP4, LAMB4, XPNPEP1, IFNA2, IL16, CDC14B, GFAP, RAP1GAP, SLC26A1, ADARB1, WASHC3
